# CPC015 MCF7 6H-l 161982-10.0

Organism: Homo sapiens
Source: Enrichr library LINCS L1000 Chem Pert
Set type: genes differentially expressed after treatment with a drug or compound
Resource: https://clue.io/

Up-regulated or higher (31):
- MARCKS (myristoylated alanine rich protein kinase C substrate)
- CASP6 (caspase 6)
- ITIH3 (inter-alpha-trypsin inhibitor heavy chain 3)
- ARL3 (ARF like GTPase 3)
- CAPRIN1 (cell cycle associated protein 1)
- AHCYL2 (adenosylhomocysteinase like 2)
- CAPNS1 (calpain small subunit 1)
- EID1 (EP300 interacting inhibitor of differentiation 1)
- BABAM2 (BRISC and BRCA1 A complex member 2)
- CLEC7A (C-type lectin domain containing 7A)
- GYS1 (glycogen synthase 1)
- ILK (integrin linked kinase)
- CCL19 (C-C motif chemokine ligand 19)
- CHL1 (cell adhesion molecule L1 like)
- DECR1 (2,4-dienoyl-CoA reductase 1)
- CSH1 (chorionic somatomammotropin hormone 1)
- COL11A1 (collagen type XI alpha 1 chain)
- ZNF821 (zinc finger protein 821)
- DHRS12 (dehydrogenase/reductase 12)
- BLM (BLM RecQ like helicase)
- ATP6V0C (ATPase H+ transporting V0 subunit c)
- ADAMTS2 (ADAM metallopeptidase with thrombospondin type 1 motif 2)
- MRPS2 (mitochondrial ribosomal protein S2)
- ADM (adrenomedullin)
- DUSP14 (dual specificity phosphatase 14)
- VPS72 (vacuolar protein sorting 72 homolog)
- RAB11FIP2 (RAB11 family interacting protein 2)
- HESX1 (HESX homeobox 1)
- MTCL1 (microtubule crosslinking factor 1)
- ARHGAP32 (Rho GTPase activating protein 32)
- ZNF83 (zinc finger protein 83)

Down-regulated or lower (53):
ACOX1 ALMS1 AOX1 APMAP ASAP2 ATP5F1D AVEN BEX4 BTBD8 C6orf62 CASP1 CDC14B CEP68 CIB2 CMAS CXXC1 CYP51A1 DCAF11 ENPP1 ENSA EPB41L1 EPS15 EZH2 HLA-DRA HSPG2
HTR5A HUNK HUS1 ITGA8 ITSN1 KCNA2 KDM4C MIA2 NALF2 NPAS2 NR0B1 NR0B2 NR3C1 OR10J1 P2RY14 PAX4 PPP1R26 PREPL RBCK1 RRP1B SHTN1 SLCO5A1 SPEN STAMBP YRDC
ZNF783 ZNHIT2 ZNHIT6
